BRD-K89853519_FISETINIDOL_PC3_24.0_h_10.0_um
Homo sapiens, Harmonizome dataset LINCS L1000 CMAP Signatures of Differentially Expressed Genes for Small Molecules

Set type: small molecule perturbation
Association: gene-small molecule associations by differential expression of gene following small molecule perturbation
Measurement: gene expression by L1000 assay

Increased expression (27):
ACSL1 BASP1 BNIP3 C6orf62 CA12 CYP1B1 DHCR7 DHRS7 DNAJB9 DST HERPUD1 HMOX1 HSPA1A HSPA5 HYOU1 MBNL1 MIR22HG NEFH PENK PHLDA2 PSAP PTGDS RCAN1 SERP1 TMEM158
TRAM1 ZBTB18

Decreased expression (11):
S100A8, PSMF1, SLC27A3, 1060P11.3, POU2AF1, RNASE1, CPE, SPINK1, IGHM, ZNF395, GPNMB
